# BRD-M86331534_BJM-ctd2-9_SKMEL28_6.0_h_10.0_um

Organism: Homo sapiens
Source: Harmonizome dataset LINCS L1000 CMAP Signatures of Differentially Expressed Genes for Small Molecules
Set type: small molecule perturbation
Association: gene-small molecule associations by differential expression of gene following small molecule perturbation
Measurement: gene expression by L1000 assay

Increased expression (96):
1060P11.3, ACKR3, AMIGO2, APBB2, APOB, ARG2, ARL4C, ATF3, ATP1B1, BEX1, BMP2, C5AR1, CADM1, CCL20, CCN1, CD24, CD36, CD40, CD44, CEP15, CHI3L1, CLEC2B, COL15A1, CPB1, CPE,
CXCL10, CXCL11, CXCL9, DEGS1, DICER1, DPYD, DUSP1, EGR1, EIF1, EIF1AX, EIF5A, ENC1, ESM1, FILIP1L, FOS, FOSB, GADD45B, GATA6, GBP1, GEM, HMGCS1, HSPA6, ID2, IER3, INSIG1,
JUN, JUNB, KCTD12, KRT8, LAPTM4B, MMP7, MMP9, MYBL1, MYRF, NCF2, NFKBIA, NR4A1, PCSK1, PEG10, PEG3, PHLDA1, PON3, PTGS2, PTPRO, RAPGEF4, RGCC, RGS16, RGS2, RGS5, RHOB,
RNF167, SAMSN1, SERPINA1, SIK1, SMARCA1, SOX9, SST, ST6GALNAC5, STX1A, SUPV3L1, TBX3, THBS2, TIPARP, TLR4, TM4SF1, TMEM158, TRIB1, VEGFA, VNN1, XIST, ZNF331

Decreased expression (56):
ZIC1, S100B, KIF14, STOM, MALL, PIK3R1, MYB, PRKCZ, CCNG2, CCNF, GMDS, SLC22A5, JADE2, TGFBR2, SLC4A4, NQO1, PLK1, SAMM50, EPS8, AKAP12, BIN1, PXMP2, NR2F2, SPINK2, CYTL1,
OXA1L, USP6NL, KDM5D, CBR3, HOPX, DDX3Y, HOXC6, SLC15A2, CD58, RARRES1, TBC1D4, HPGD, IGHM, APOD, SRPX, SLC47A1, TMEM47, SLC27A3, ERG, SORBS1, PUF60, IMPA2, RPIA, SCNN1A, ZBTB18,
EIF1AY, LTF, NPY, CCNA2, ABCC4, ENDOD1
